Dexmedetomidine_A-172
Homo sapiens, Harmonizome dataset Tahoe Therapeutics Tahoe 100M Perturbation Atlas

Dexmedetomidine perturbation in A-172 cell line (Tahoe Therapeutics)

Set type: drug perturbation
Association: gene-drug perturbation associations by differential expression of gene following drug perturbation
Measurement: gene expression by RNA-seq

Increased expression (100):
MT2A S100A10 POTEF RPLP1 TMSB10 GAPDH FLNA RPLP2 ANKRD11 HSP90AA1 RPL28 RPL12 PALM2AKAP2 PTMA RPL37A RPS24 RPS8 ZMIZ1 RPS6 PODXL RPL26 RPS12 RPS6KA2 RPL35 RPL23
FOSL1 RPS16 RPS19 TPT1 RPS20 RPL34 SIPA1L3 RPL35A RPL37 RPL31 LENG8 RPS3 RPL36 RACK1 RPS23 CSTB RPS21 PRKAG2 RPL30 BHLHE40 ITGA3 RPL19 RPL11 RPL38 RPL32
HNRNPA2B1 RPS14 RPL9 RRM2 SEC61G RPS2 HMGB1 RPS27 H1-10 SPDL1 SMAD3 RPS29 RPL5 MT1X ADARB1 RPL27 RPL17-C18orf32 RPL7A RPS27A RPL13A RPS17 RHOBTB3 SLCO4A1 PLEC S100A11
RPS11 MYH9 ATP5F1E DCLK2 RASA3 NCOR2 SHB RPS13 LMNA UQCRB GPRC5A RPS15 LGALS1 PSMA7 TSPAN5 ULK1 MKI67 ITPR3 PITPNC1 YBX1 HSP90AB1 XPO6 RPL4 RPL10A COX4I1

Decreased expression (100):
IGFBP3, SPARC, SERPINE1, LOX, COL8A1, FBN1, ZBTB20, AKAP12, COL1A2, ABCA1, COL5A2, ZC3HAV1, ADAMTS6, LOXL2, SOD2, SEMA5A, DST, UBC, RSAD2, ARL15, MAP1B, CANX, LDHA, VIM, IFIT2,
MRPS6, AUTS2, MAP4K4, PLAT, JAZF1, SERPINE2, SLC5A3, P4HA1, TFPI, MARCKS, AKT3, PDE4D, ZFP36L1, COL3A1, MYADM, PSD3, COPA, FRMD5, DLG1, B2M, IQGAP1, MEIS2, SPAG9, FNDC3B, MX2,
SBF2, IFIT3, GPC6, DCBLD2, FNDC3A, P4HA2, SCD, ZEB1, HDLBP, HERC4, RPS6KC1, FBXL7, UAP1, BIRC6, NBEAL1, GULP1, WARS1, TAGLN2, USP34, TTC3, MMP12, SRPK2, MAP4, THBS2, SPTBN1,
FNIP1, ANKIB1, RBMS3, KIFAP3, ITGB1, RIGI, APBB2, GLIS3, DPYSL3, RASAL2, RICTOR, TPM4, ZEB2, NR3C1, SEC31A, ACBD3, ZCCHC7, LMAN1, ZNF148, GOLGA2, AHNAK, KCNQ5, GFPT1, EHBP1, HUWE1
